Medicine diagnoses date brigham bgm, PMC6089983 (Table1)
Homo sapiens, Enrichr library Table Mining of CRISPR Studies

Study: PMC6089983
Set type: hits from tables of published CRISPR screens

Genes (23):
ALX1, CAPZB, CCN6, CDH1, CHST11, CNTNAP1, CTLA4, DCHS1, DOCK8, EPCAM, F12, FBN2, MAGEL2, MAP3K7, MED13L, MVK, NFIX, PIEZO2, POLR1A, RSPRY1, SNTA1, TRPM4, TRPV4
